# folic acid_homo sapiens_gpl2700_gds3656

Organism: Homo sapiens
Source: Harmonizome dataset GEO Signatures of Differentially Expressed Genes for Small Molecules
Set type: small molecule perturbation
Association: gene-small molecule associations by differential expression of gene following small molecule perturbation
Measurement: gene expression by microarray

Increased expression (508):
CRIP1, SMARCD3, GSTM1, PRPF19, VAT1, SMARCE1, CCL18, GALNT5, RPL27A, EMD, SEPTIN7, MICB, HS3ST2, PCDHB9, RCAN1, GM2A, HIRA, MSRB3, CAMLG, HNRNPA1, HSPA5, SPARC, IKZF1, PCDHA2, BRK1,
FABP3, PAQR4, CHLSN, TMEM245, SKAP1, CLIP2, LIPI, PDIA4, PSTPIP1, RPL22, HOXA1, FTO, RPS28, PRDX4, LSP1, MVB12A, NMNAT1, CCDC106, TCTN1, PPP1R15A, ALG9, NHERF1, PLEKHO2, KIAA0408, ATG7,
ARRB2, HEATR5B, CCRL2, B4GALNT3, CSTB, TMEM9B, SPAG8, TNFRSF1B, RAB35, BET1L, RAE1, OLFML2B, ZNF415, XBP1, ATP5IF1, HAUS2, CD52, EXOSC10, OLAH, CD209, TXNIP, CFD, PPP6R1, ATP6V0B, PRXL2B,
TMEM9, NARF, RHBDL3, APMAP, GIMAP8, TUT1, MS4A14, NPM3, TMA7, ADIPOR2, APH1A, MIF4GD, ZSWIM8, HSPA13, SYTL3, ANKFY1, TPM1, ZBTB14, NTRK2, CYP4F3, SLC25A48, RPL23, TOMM7, SPPL2C, PLCG1,
PKP2, TCF20, KLF2, ODC1, GPR137B, CYB5R1, HEATR4, TMEM258, TXN2, RNF113A, LAT, TMC4, CDC42, RPL13, TSR2, NUDCD3, HCST, FAM53C, EEF1G, BANF1, ETFB, CRABP1, TLN2, RASAL1, BORCS6,
TGM1, SLC3A2, TYW2, EML2, N4BP2, IL16, AKIP1, PLIN3, EDF1, ADGRF3, RPS21, SLC15A3, S100A13, NDUFA3, PLXNB3, CDA, SERF1A, LIMK2, SNF8, ZNF620, DPH5, ANXA11, SERPINF1, LIME1, MED18,
PDAP1, SLA, GINS1, SLITRK2, NMT2, EZR, ABHD4, LY75, PDLIM2, NINJ2, PLTP, TDRD3, NUCKS1, NINL, S1PR4, CADM1, FCRLA, SLCO1B1, TRIM60, CD163L1, JDP2, ADAP2, DTNB, PEX6, RNASE4,
RRN3, SIGLEC12, PTTG1IP, EVI5, BTF3, MTA2, IFITM3, IRF5, FOXI1, BZW1, ZNF449, SPINT2, MSTO1, CHMP2A, TSPYL2, ZEB1, CXCL12, CXCL16, PEA15, UBL5, TCEAL8, ANAPC13, TESC, HAUS7, MED8,
RNF125, ZNF652, CTSA, HLA-G, CMKLR2, RPS26, PLAU, CACNA2D3, COX20, WDR82, ZMAT2, EI24, MRPS7, PLXND1, ICAM2, SEPSECS, ZBTB3, SCAMP2, TRAPPC4, GATAD2A, CHST13, GRAP2, MANSC1, TMEM156, DNAJC7,
LTC4S, KRTCAP2, DHRS1, UGT2B4, MATN3, IFI30, NEIL2, NXPE2, LAPTM5, ARHGAP45, POMGNT1, RABL2A, SHFL, SPNS1, BTG2, WNT11, ARL2, TCF7, WDR1, CARD16, CXCL14, MAT2A, RNF40, ZNF493, GCC1,
EEF1A1, MYCBP, SEMA4A, SLC11A2, NINJ1, MRPS17, PEAK3, IFI27L2, MCM8, RPL37, RNF167, RALGAPA2, PRKAB2, SH3YL1, TMEM79, COPS8, LCK, DBN1, BLOC1S4, PPP2R2B, TMUB2, TRIM47, TBL1X, DOHH, OLIG2,
TMEM186, PLEC, STOML1, RAB37, SLC25A45, ALDH3B1, ISL1, TRMT112, RETREG3, MAGEA2B, INTS7, SEPHS2, POLR1E, HEATR3, ID3, GPKOW, DDO, RBM4, HDLBP, KLHL33, COL23A1, CD27, RBM14, KCNS2, TYSND1,
BEX4, CPLANE2, SYAP1, UBE2I, HARS2, PLAUR, CDIPT, KLHDC3, FAM3B, ETV4, INPPL1, S100A10, SLC22A23, PRAG1, LILRA5, LRP3, GLUL, ZNF257, GIMAP1, TMEM115, HMX3, MZT2B, SLC25A39, LY86, PIK3R1,
TBL2, POMZP3, LMBR1L, RHOU, THBS1, TM2D2, URB2, LYVE1, EMILIN2, MS4A7, HVCN1, TRAF6, ABRAXAS2, CERS5, PGRMC2, NEUROD2, SORL1, ZFP36, PECAM1, PRAF2, APOBEC3C, PSMC3, TRIM74, EIF2B4, ATPAF1,
TSSC4, RCAN3, RPL37A, RPL3, PIPOX, NEK9, PPDPF, PBX2, CDC14B, OLIG3, TCEAL4, NBR1, SPATA20, FPGS, LY96, CES1, TMEM158, TSSK6, GATD1, TMEM167B, ECM1, LSM1, MAFB, SIGLEC10, AKR7A2,
ALG3, RPS17, ALDH9A1, CTSL, SLC14A1, AP2M1, GALNT14, LYRM4, TNFRSF1A, LTB4R, INPP4B, APOC1, LDLRAP1, MIGA1, GCNA, POLH, TPCN2, PRPF6, TCL1A, SLC43A2, LYRM7, CNRIP1, CEACAM4, CD247, PNP,
GDF15, SNX5, NELFE, THNSL2, POLK, BCL11A, LHPP, ATP13A1, ASCC2, MGME1, SERINC3, B3GNT1, PROS1, PYCR3, AVPI1, PCOLCE2, STARD8, TREM2, PCBP4, ITCH, TNFRSF21, STMN3, FABP4, ANKRD33, SARS1,
VPS41, CYP2B6, TRAPPC6A, TSPAN4, NOTCH1, VCAN, NOP53, DMC1, TUBA4A, MBD3, PPIE, LTA, EGF, PNPLA8, CLN6, CXXC1, DBF4, DISP1, B3GALT1, MIIP, WASHC2A, CLHC1, CTDSP2, RAB3IL1, POLD2,
GBA1, ZMYM3, ENO2, GAL3ST4, SINHCAF, PPP2R3B, FHIP1B, ADAM22, LRFN1, CD300C, LEP, ZNF428, KCNE3, SLC67A1-AS, WDR83OS, HNRNPC, DBNL, ISYNA1, CYB5D1, CSAD, MMP25, RUSF1, TFIP11, LYL1, NUCLEOLIN,
FCGR2A, GLMP, SIL1, AP1S2, ATP5ME, NRM, RPL39, MRPL17, SYNGR2, ATP8B3, TSPAN31, NAIP, METAP1D, EMP1, RNASE1, LAMP1, TMEM176A, CD79A, LASP1, SDSL, CYP4F11, RETSAT, FAM110A, LRSAM1, STAT6,
BLZF1, BLMH, FBXO38, SMIM7, SLC44A4, CBR3, PPP1R3D, ATP1A1

Study: GDS3656
Link: http://www.ncbi.nlm.nih.gov/geo/query/acc.cgi?acc=GDS3656
